BRD-K35432283
Homo sapiens, Harmonizome dataset LINCS L1000 CMAP Chemical Perturbation Consensus Signatures

Set type: small molecule perturbation
Association: gene-small molecule associations by differential expression of gene following small molecule perturbation
Measurement: gene expression by L1000 assay

Increased expression (54):
ICAM1 ACAT2 CCND2 STAT5B ARHGEF9 NELFE ZFPM2 TPSAB1 SOX5 PRM2 NPR2 PLCL1 GRK3 APOL6 NFKB2 DDO FSCN3 IDH3B FASTKD5 ENPEP PIK3C2G KIR2DS4 ARPP19 ABCG2 PEG3
FRZB LDHC LGALS2 SCGB1D2 ATXN8OS ICAM4 LSP1 SLC1A6 PLEKHO1 AMD1 PAGE4 SPACA9 STYXL1 PLA1A P4HA2 IZUMO4 IL2RG EPPIN TLR3 HMG20B NDUFA9 IPO13 PTN EMILIN1 RORA
CD83 SAMM50 NKG7 USP18

Decreased expression (55):
CDC25B, GAPDH, EGR1, TXNDC9, TNFRSF21, HS3ST3A1, SPIB, DCLRE1C, SFRP5, TARBP1, EEIG1, CLSTN2, KIF14, TACR1, VIPR1, RASL10A, SLIT1, BICDL1, ONECUT1, RAB3GAP2, DHX32, KRCC1, KYAT1, FRAT1, HNMT,
TICAM1, ADNP, SLC25A5, TESPA1, FNBP4, MRPL36, COLEC10, MTAP, NPAS2, MBTPS2, CAST, CCDC170, RASAL1, PTCD2, EDAR, STX7, PACS1, AIP, CA5B, LILRA4, ADAM17, CRK, CHST1, GOLGA5, THEM6,
PSCA, ZNF444, REV1, MPHOSPH8, WNT7A
